Gene list: fMLF
Species: Homo sapiens
Database: Enrichr library Proteomics Drug Atlas 2023
Set type: proteins whose abundance changes after treatment with a compound
Resource: https://www.nature.com/articles/s41587-022-01539-0

Up-regulated or higher (146):
- ECI1 (enoyl-CoA delta isomerase 1)
- PIP5K1A (phosphatidylinositol-4-phosphate 5-kinase type 1 alpha)
- TIGD1 (tigger transposable element derived 1)
- CDC34 (cell division cycle 34, ubiquitin conjugating enzyme)
- POC1B (POC1 centriolar protein B)
- IFNGR1 (interferon gamma receptor 1)
- LYRM7 (LYR motif containing 7)
- ELL3 (elongation factor for RNA polymerase II 3)
- IL17RB (interleukin 17 receptor B)
- CPLANE1 (ciliogenesis and planar polarity effector complex subunit 1)
- MTM1 (myotubularin 1)
- GID4 (GID complex subunit 4 homolog)
- PFN2 (profilin 2)
- MCRIP2 (MAPK regulated corepressor interacting protein 2)
- VDR (vitamin D receptor)
- LAPTM4A (lysosomal protein transmembrane 4 alpha)
- NEIL1 (nei like DNA glycosylase 1)
- ZNF544 (zinc finger protein 544)
- PROS1 (protein S)
- COA4 (cytochrome c oxidase assembly factor 4 homolog)
- PARD6G (par-6 family cell polarity regulator gamma)
- FN1 (fibronectin 1)
- TSPOAP1 (TSPO associated protein 1)
- MMGT1 (membrane magnesium transporter 1)
- SLC39A6 (solute carrier family 39 member 6)
- SAMD8 (sterile alpha motif domain containing 8)
- FKBP2 (FKBP prolyl isomerase 2)
- SPIN2B (spindlin family member 2B)
- POF1B (POF1B actin binding protein)
- FAM193B (family with sequence similarity 193 member B)
- SLC11A2 (solute carrier family 11 member 2)
- ULK1 (unc-51 like autophagy activating kinase 1)
- AZGP1 (alpha-2-glycoprotein 1, zinc-binding)
- LMF2 (lipase maturation factor 2)
- CCDC91 (coiled-coil domain containing 91)
- RWDD1 (RWD domain containing 1)
- PCBP4 (poly(rC) binding protein 4)
- DIXDC1 (DIX domain containing 1)
- OSTF1 (osteoclast stimulating factor 1)
- AGTRAP (angiotensin II receptor associated protein)
- ITGB1BP1 (integrin subunit beta 1 binding protein 1)
- CLASRP (CLK4 associating serine/arginine rich protein)
- CDK4 (cyclin dependent kinase 4)
- PTMA (prothymosin alpha)
- PKNOX1 (PBX/knotted 1 homeobox 1)
- GNG5 (G protein subunit gamma 5)
- MGAT1 (alpha-1,3-mannosyl-glycoprotein 2-beta-N-acetylglucosaminyltransferase)
- MIS12 (MIS12 kinetochore complex component)
- EIF4EBP2 (eukaryotic translation initiation factor 4E binding protein 2)
- ABCF1 (ATP binding cassette subfamily F member 1)
- ARSB (arylsulfatase B)
- PTMS (parathymosin)
- PTTG1 (PTTG1 regulator of sister chromatid separation, securin)
- ADAM19 (ADAM metallopeptidase domain 19)
- GATA6 (GATA binding protein 6)
- SAMD4A (sterile alpha motif domain containing 4A)
- CASZ1 (castor zinc finger 1)
- ZC3H8 (zinc finger CCCH-type containing 8)
- ACTBL2 (actin beta like 2)
- ADAT2 (adenosine deaminase tRNA specific 2)
- B4GALT2 (beta-1,4-galactosyltransferase 2)
- IRX4 (iroquois homeobox 4)
- RIPK4 (receptor interacting serine/threonine kinase 4)
- ATRIP (ATR interacting protein)
- COMMD9 (COMM domain containing 9)
- COX16 (cytochrome c oxidase assembly factor COX16)
- RAB8B (RAB8B, member RAS oncogene family)
- MAPK14 (mitogen-activated protein kinase 14)
- ZNF524 (zinc finger protein 524)
- B3GNT3 (UDP-GlcNAc:betaGal beta-1,3-N-acetylglucosaminyltransferase 3)
- SHROOM3 (shroom family member 3)
- ACY1 (aminoacylase 1)
- SEPTIN5 (septin 5)
- DET1 (DET1 partner of COP1 E3 ubiquitin ligase)
- PARD6A (par-6 family cell polarity regulator alpha)
- NDUFS6 (NADH:ubiquinone oxidoreductase subunit S6)
- DEF8 (differentially expressed in FDCP 8 homolog)
- TANC2 (tetratricopeptide repeat, ankyrin repeat and coiled-coil containing 2)
- TP73 (tumor protein p73)
- SLC19A2 (solute carrier family 19 member 2)
- METTL9 (methyltransferase 9, His-X-His N1(pi)-histidine)
- ATE1 (arginyltransferase 1)
- ATP6V0A1 (ATPase H+ transporting V0 subunit a1)
- CCDC90B (coiled-coil domain containing 90B)
- SEMA3B (semaphorin 3B)
- TNFSF9 (TNF superfamily member 9)
- RYK (receptor like tyrosine kinase)
- RNF111 (ring finger protein 111)
- FAM117B (family with sequence similarity 117 member B)
- PLK1 (polo like kinase 1)
- PIP (prolactin induced protein)
- ZG16B (zymogen granule protein 16B)
- POLR2M (RNA polymerase II subunit M)
- TM2D3 (TM2 domain containing 3)
- THAP1 (THAP domain containing 1)
- RBMS1 (RNA binding motif single stranded interacting protein 1)
- CLDN3 (claudin 3)
- RAD52 (RAD52 DNA repair protein)
- ABHD11 (abhydrolase domain containing 11)
- NPM3 (nucleophosmin/nucleoplasmin 3)
- MADD (MAP kinase activating death domain)
- LAMTOR4 (late endosomal/lysosomal adaptor, MAPK and MTOR activator 4)
- RHOD (ras homolog family member D)
- CDC37 (cell division cycle 37, HSP90 cochaperone)
- SERAC1 (serine active site containing 1)
- PLEKHN1 (pleckstrin homology domain containing N1)
- WNK2 (WNK lysine deficient protein kinase 2)
- ZNF239 (zinc finger protein 239)
- MAGEA12 (MAGE family member A12)
- ZNF675 (zinc finger protein 675)
- ZFYVE19 (zinc finger FYVE-type containing 19)
- SERINC5 (serine incorporator 5)
- ZNF700 (zinc finger protein 700)
- MAGEA2 (MAGE family member A2)
- IFT22 (intraflagellar transport 22)
- WWC3 (WWC family member 3)
- ELK1 (ETS transcription factor ELK1)
- ATP9A (ATPase phospholipid transporting 9A)
- NDUFS8 (NADH:ubiquinone oxidoreductase core subunit S8)
- ABHD13 (abhydrolase domain containing 13)
- TPM2 (tropomyosin 2)
- PRDM16 (PR/SET domain 16)
- NUDT8 (nudix hydrolase 8)
- AK6 (adenylate kinase 6)
- SLC35F6 (solute carrier family 35 member F6)
- FGF2 (fibroblast growth factor 2)
- HHEX (hematopoietically expressed homeobox)
- ZNF516 (zinc finger protein 516)
- CRCP (CGRP receptor component)
- DNPH1 (2'-deoxynucleoside 5'-phosphate N-hydrolase 1)
- TEDC2 (tubulin epsilon and delta complex 2)
- GPRC5B (G protein-coupled receptor class C group 5 member B)
- ZSWIM3 (zinc finger SWIM-type containing 3)
- LSM11 (LSM11, U7 small nuclear RNA associated)
- TMEM64 (transmembrane protein 64)
- BORCS5 (BLOC-1 related complex subunit 5)
- RBM48 (RNA binding motif protein 48)
- NCKAP5L (NCK associated protein 5 like)
- GTF3C6 (general transcription factor IIIC subunit 6)
- NDUFB8 (NADH:ubiquinone oxidoreductase subunit B8)
- HOXB9 (homeobox B9)
- LRRC8B (leucine rich repeat containing 8 VRAC subunit B)
- SLC29A2 (solute carrier family 29 member 2)
- SMIM12 (small integral membrane protein 12)
- PLA2G12A (phospholipase A2 group XIIA)
- CACNA2D2 (calcium voltage-gated channel auxiliary subunit alpha2delta 2)

Down-regulated or lower (145):
- ABHD17A (abhydrolase domain containing 17A, depalmitoylase)
- ACTN1 (actinin alpha 1)
- ADCY10 (adenylate cyclase 10)
- ADGRE2 (adhesion G protein-coupled receptor E2)
- ALKBH5 (alkB homolog 5, RNA demethylase)
- ANGPTL4 (angiopoietin like 4)
- ANKRD10 (ankyrin repeat domain 10)
- AP1S3 (adaptor related protein complex 1 subunit sigma 3)
- AP4S1 (adaptor related protein complex 4 subunit sigma 1)
- ARHGEF17 (Rho guanine nucleotide exchange factor 17)
- ARL16 (ARF like GTPase 16)
- ASB7 (ankyrin repeat and SOCS box containing 7)
- B3GALNT1 (beta-1,3-N-acetylgalactosaminyltransferase 1 (Globoside blood group))
- BAHCC1 (BAH domain and coiled-coil containing 1)
- BCLAF3 (BCLAF1 and THRAP3 family member 3)
- BICRAL (BICRA like chromatin remodeling complex associated protein)
- BRCA2 (BRCA2 DNA repair associated)
- C2CD4C (C2 calcium dependent domain containing 4C)
- CASP9 (caspase 9)
- CCDC66 (coiled-coil domain containing 66)
- CCSER1 (coiled-coil serine rich protein 1)
- CDKN1C (cyclin dependent kinase inhibitor 1C)
- CERS4 (ceramide synthase 4)
- CES2 (carboxylesterase 2)
- CNIH4 (cornichon family member 4)
- COL14A1 (collagen type XIV alpha 1 chain)
- CRIP1 (cysteine rich protein 1)
- CRYBG2 (crystallin beta-gamma domain containing 2)
- CUX1 (cut like homeobox 1)
- CYP1A1 (cytochrome P450 family 1 subfamily A member 1)
- DCBLD1 (discoidin, CUB and LCCL domain containing 1)
- DENND4B (DENN domain containing 4B)
- DEPTOR (DEP domain containing MTOR interacting protein)
- DHRSX (dehydrogenase/reductase X-linked)
- DNAH1 (dynein axonemal heavy chain 1)
- DOP1A (DOP1 leucine zipper like protein A)
- DPY19L4 (dpy-19 like 4)
- DROSHA (drosha ribonuclease III)
- DUSP22 (dual specificity phosphatase 22)
- EIF4EBP1 (eukaryotic translation initiation factor 4E binding protein 1)
- EPOP (elongin BC and polycomb repressive complex 2 associated protein)
- ERO1B (endoplasmic reticulum oxidoreductase 1 beta)
- ETV5 (ETS variant transcription factor 5)
- F8 (coagulation factor VIII)
- FABP6 (fatty acid binding protein 6)
- FAM219A (family with sequence similarity 219 member A)
- FBXL3 (F-box and leucine rich repeat protein 3)
- FGFBP1 (fibroblast growth factor binding protein 1)
- FGFR2 (fibroblast growth factor receptor 2)
- FMNL1 (formin like 1)
- FOXO1 (forkhead box O1)
- FZD3 (frizzled class receptor 3)
- GGACT (gamma-glutamylamine cyclotransferase)
- GLRX (glutaredoxin)
- GOLGA4 (golgin A4)
- GPANK1 (G-patch domain and ankyrin repeats 1)
- GSTO2 (glutathione S-transferase omega 2)
- HSPA1L (heat shock protein family A (Hsp70) member 1 like)
- HSPA8 (heat shock protein family A (Hsp70) member 8)
- IGFN1 (immunoglobulin like and fibronectin type III domain containing 1)
- ILRUN (inflammation and lipid regulator with UBA-like and NBR1-like domains)
- INO80D (INO80 complex subunit D)
- INPP5J (inositol polyphosphate-5-phosphatase J)
- ITGA7 (integrin subunit alpha 7)
- KDELR1 (KDEL endoplasmic reticulum protein retention receptor 1)
- KMT2B (lysine methyltransferase 2B)
- KRT8 (keratin 8)
- KSR2 (kinase suppressor of ras 2)
- LCP1 (lymphocyte cytosolic protein 1)
- LGMN (legumain)
- LIPH (lipase H)
- LRP10 (LDL receptor related protein 10)
- MATR3 (matrin 3)
- MCTP2 (multiple C2 and transmembrane domain containing 2)
- METTL26 (methyltransferase like 26)
- MEX3A (mex-3 RNA binding family member A)
- MIB2 (MIB E3 ubiquitin protein ligase 2)
- MIEF1 (mitochondrial elongation factor 1)
- MIF (macrophage migration inhibitory factor)
- MISP3 (MISP family member 3)
- MNT (MAX network transcriptional repressor)
- MRAS (muscle RAS oncogene homolog)
- MYH3 (myosin heavy chain 3)
- MYNN (myoneurin)
- MYZAP (myocardial zonula adherens protein)
- NAA80 (N-alpha-acetyltransferase 80, NatH catalytic subunit)
- NR1H2 (nuclear receptor subfamily 1 group H member 2)
- NR4A2 (nuclear receptor subfamily 4 group A member 2)
- OASL (2'-5'-oligoadenylate synthetase like)
- OSBPL7 (oxysterol binding protein like 7)
- OSCP1 (organic solute carrier partner 1)
- PBX2 (PBX homeobox 2)
- PFDN4 (prefoldin subunit 4)
- PFKFB1 (6-phosphofructo-2-kinase/fructose-2,6-biphosphatase 1)
- PREX1 (phosphatidylinositol-3,4,5-trisphosphate dependent Rac exchange factor 1)
- PRKCG (protein kinase C gamma)
- PTPRB (protein tyrosine phosphatase receptor type B)
- RASSF2 (Ras association domain family member 2)
- RELT (RELT TNF receptor)
- REV3L (REV3 like, DNA directed polymerase zeta catalytic subunit)
- RFX2 (regulatory factor X2)
- RMDN2 (regulator of microtubule dynamics 2)
- RNF145 (ring finger protein 145)
- RNF6 (ring finger protein 6)
- RPL26 (ribosomal protein L26)
- RPL31 (ribosomal protein L31)
- RUNX3 (RUNX family transcription factor 3)
- RUSC2 (RUN and SH3 domain containing 2)
- SET (SET nuclear proto-oncogene)
- SLC12A8 (solute carrier family 12 member 8)
- SLC16A6 (solute carrier family 16 member 6)
- SLC3A2 (solute carrier family 3 member 2)
- SLC49A4 (solute carrier family 49 member 4)
- SLC7A6OS (solute carrier family 7 member 6 opposite strand)
- SPPL2A (signal peptide peptidase like 2A)
- SPTBN5 (spectrin beta, non-erythrocytic 5)
- SRXN1 (sulfiredoxin 1)
- SYNE4 (spectrin repeat containing nuclear envelope family member 4)
- SYNPO (synaptopodin)
- TBP (TATA-box binding protein)
- TENT5A (terminal nucleotidyltransferase 5A)
- TIMM8A (translocase of inner mitochondrial membrane 8A)
- TMEM51 (transmembrane protein 51)
- TMSB10 (thymosin beta 10)
- TNFAIP1 (TNF alpha induced protein 1)
- TNNC2 (troponin C2, fast skeletal type)
- TPM1 (tropomyosin 1)
- TRAF3IP2 (TRAF3 interacting protein 2)
- TRIB3 (tribbles pseudokinase 3)
- TTC9 (tetratricopeptide repeat domain 9)
- TTC9C (tetratricopeptide repeat domain 9C)
- TTLL4 (tubulin tyrosine ligase like 4)
- TULP4 (TUB like protein 4)
- USP19 (ubiquitin specific peptidase 19)
- VAMP8 (vesicle associated membrane protein 8)
- VCF1 (VCP nuclear cofactor family member 1)
- ZDHHC23 (zDHHC palmitoyltransferase 23)
- ZFP62 (ZFP62 zinc finger protein)
- ZFPL1 (zinc finger protein like 1)
- ZNF22 (zinc finger protein 22)
- ZNF431 (zinc finger protein 431)
- ZNF587B (zinc finger protein 587B)
- ZNF771 (zinc finger protein 771)
- ZNHIT1 (zinc finger HIT-type containing 1)
- ZSCAN29 (zinc finger and SCAN domain containing 29)
